Down-regulated Genes In White Adipose Intestinal Tissue Of HD Q175 Mice PMID26900923
Homo sapiens, Enrichr library HDSigDB Human 2021

Study: PMID:26900923
Set type: gene signatures collected for Huntington's disease research
Resource: https://www.hdinhd.org/

Genes (308):
CYP2C9, RALB, MUC2, PPP1R1B, ACADL, TST, RDH13, BAIAP2L1, FABP2, CHCHD2P9, APOL1, HCAR3, TIMM22, NDUFB8, DAP, SYCN, MGAM, MCRIP2, SAA2, NGEF, APOL3, PRDX5, PDZK1IP1, MRPS12, PRSS1,
ESPN, CLCN2, HIGD2A, MGST3, RBP7, ACCSL, RHBDD3, INCA1, CTRB1, GATA5, KCMF1, MRPL4, OGFOD3, GJB3, APOL4, SLFN12L, ABCC10, MYH14, LRP12, MAP3K21, RNASE1, BUB1B-PAK6, SLC60A2, HDC, PNLIPRP1,
NRARP, PPP1R1A, ZNF703, PAK6, PEX10, PPP1R16A, BAG3, RAB4A, SMIM24, ELOB, LRATD1, HYAL2, CCL25, TRPV3, CNKSR1, HDHD3, HIGD2B, KRT23, SERTAD1, REG3G, PSMD4, FBXW9, NDUFS5, PNLIP, HSPA1A,
GUCA2B, ID1, PPARA, CLCA4, LTF, CLEC2D, CPA2, CTRB2, HPCA, ZSWIM7, H1-10, GNB2, SERPINA3, FKBPL, EPHA1, CHCHD10, RSPH3, TLCD4, CGN, AMY2B, SLC9A3, RHOU, COX8A, DPYD, PHETA1,
MALL, NOVA2, AKR1B15, PRTN3, MPDU1, CLPS, RPS6KA4, CYP2C18, LYPD8, WNT2, PRSS3, SLC25A34, RNF128, CEBPB, ORM1, AKR7L, KRT18, CPA1, REEP6, SLFN12, SLC25A20, EGFL7, AMY1A, COX6A1, CA4,
PAM16, ABHD3, XPNPEP2, ACAA1, ERF, HTR2B, OLFM4, PRSS2, BAG1, NME2P1, UGT1A6, TSPO, UNC93A, DGCR6, AKR1B10, BAD, PPARGC1A, SPINK1, JUN, MSANTD1, SOWAHC, UGT1A9, SP5, NAT8B, PIP4P2,
FERMT1, QSOX1, IFI27, NDUFC2-KCTD14, SPIRE2, ACY3, GP2, CCDC124, NDUFA13, TM7SF2, SLC13A1, NDUFC2, HSPA1B, RASIP1, CHCHD2, SPINK4, CELA2B, SLC25A39, SEPTIN5, REG1A, TCF7L2, NTS, AMY1C, REG3A, GFOD2,
MUC17, KLK1, ATP8B1, LRRC56, WNT4, UQCR11, HCAR2, APBA3, REG1B, UQCR10, CCN1, GPX2, TIMM13, UGT1A10, NAPRT, DLL1, SCN1B, CEL, HMGCL, OAS1, UQCRQ, IL22RA1, APOL2, RARRES1, APLN,
RORC, BCAR1, SLC13A2, CELA1, HOXA5, EPHA2, USP43, S100A8, SDSL, NME2, FOS, HOXB8, PRSS8, MRPS34, CIMAP1B, MSRB1, PPP1R14C, EPS8L2, AKR7A2, UGT1A8, CDC42EP2, PKDCC, NEURL1B, CLCN1, RAPGEFL1,
ADTRP, COX4I1, COQ8B, SCARF1, HSD17B13, NDUFB11, GSTP1, HRAS, MRPL55, KATNAL2, PNLIPRP2, CTHRC1, ACE, AKR7A3, ALAD, LYPD1, TMEM125, NDUFB6, ADIG, EFNB1, CTRL, PRND, CYP2C19, AMY1B, NME1-NME2,
NR2F6, FOSL2, PHOSPHO1, CELA3A, ROMO1, ZG16, PTPRR, CPB1, TMEM102, ATP6V0C, CELA3B, CLEC4D, FOXF1, IFI27L2, PRSS3P2, IFI27L1, NUPR1, PLEKHG6, SLC67A1, B4GALNT2, C1QTNF12, DMBT1, AMY2A, GPR39, ORM2,
DGCR6L, AQP11, UGT1A7, FRS3, CDC42EP5, KRT19, SLC46A1, ETS2, ACBD4, SAA3P, CHIA, SMDT1, ADAMTS4, CELA2A, MUC4, HAS1, APOC3, SLC15A1, WDR45B, OAF, DGAT1, CLDN15, TBX3, COX7C, SAA1,
BCL6B, ELANE, SH3GL2, MME, SACK1H, APOLD1, NAT8, S100A9
